Gene list: CPC018 HT29 6H-niclosamide-10.0
Species: Homo sapiens
Database: Enrichr library LINCS L1000 Chem Pert
Set type: genes differentially expressed after treatment with a drug or compound
Resource: https://clue.io/

Up-regulated or higher (112):
ARID5A CPD PAX4 CACNA1F ITPR1 PLXDC1 CALU NALF1 CIZ1 ASRGL1 DYNC2LI1 BATF RNASEH2A NAXD ENTREP3 LAP3 TRIM13 VWA7 MNAT1 MPIG6B PPIL2 FOXO4 MAIP1 FOXC2 PROS1
AURKB SMC1A ASIC2 HNF4G CPA4 EP400 FBXL6 DCAF10 GRIK1 ARHGEF3 UBE2C AKR1C2 COL1A1 UBQLN2 CACYBP EI24 HLF BTBD2 FBXL12 FERMT2 TCERG1 SNCA CDHR1 ATP11A ADRA2A
HSD17B11 KIFC3 COQ8A APEH DRD2 C2CD5 AP2S1 PRKCI JUN CLPX PLCE1 C5 SLC29A1 A2M MVB12B KIF5C APOE CAPN10 CPED1 CNKSR1 IGF1R ACTG1 RBM15B ARID4B FAM149B1
GFAP CRISP1 ANP32A SLC30A10 ASS1 CA14 CARMIL1 ESR1 DNAH9 CA12 JPT2 CBLL1 UNC93B1 EPOR CD40 RRP8 ADH5 HEMK1 NOTCH1 CCL25 BCL2L14 CLTA DSG2 DDX18 DNMT3L
FOXRED2 BCR SORBS3 SLC19A4P NOS3 SLC27A3 GRID2 ARHGAP28 CEP76 GYS1 EPPK1 ERLIN1

Down-regulated or lower (37):
- ALDOA (aldolase, fructose-bisphosphate A)
- ARL1 (ARF like GTPase 1)
- ARMH3 (armadillo like helical domain containing 3)
- AURKA (aurora kinase A)
- BABAM2 (BRISC and BRCA1 A complex member 2)
- CASP3 (caspase 3)
- CCL22 (C-C motif chemokine ligand 22)
- CD320 (CD320 molecule)
- CDC14B (cell division cycle 14B)
- CHD3 (chromodomain helicase DNA binding protein 3)
- CLDN11 (claudin 11)
- CLEC1B (C-type lectin domain family 1 member B)
- COLGALT2 (collagen beta(1-O)galactosyltransferase 2)
- COPB2 (coat protein complex I subunit beta 2)
- CREBL2 (cAMP responsive element binding protein like 2)
- CRYZL1 (crystallin zeta like 1)
- DCTN1 (dynactin subunit 1)
- DOC2B (double C2 domain beta)
- EED (embryonic ectoderm development)
- EML3 (EMAP like 3)
- ENPP1 (ectonucleotide pyrophosphatase/phosphodiesterase 1)
- FLAD1 (flavin adenine dinucleotide synthetase 1)
- GNAS (GNAS complex locus)
- HEBP1 (heme binding protein 1)
- ITIH4 (inter-alpha-trypsin inhibitor heavy chain 4)
- LAMA3 (laminin subunit alpha 3)
- LMX1B (LIM homeobox transcription factor 1 beta)
- MACF1 (microtubule actin crosslinking factor 1)
- MRPL19 (mitochondrial ribosomal protein L19)
- NR0B1 (nuclear receptor subfamily 0 group B member 1)
- NR0B2 (nuclear receptor subfamily 0 group B member 2)
- PIK3R4 (phosphoinositide-3-kinase regulatory subunit 4)
- PLCB3 (phospholipase C beta 3)
- PTK2 (protein tyrosine kinase 2)
- RXYLT1 (ribitol xylosyltransferase 1)
- UBE2L6 (ubiquitin conjugating enzyme E2 L6)
- ZNF10 (zinc finger protein 10)
